# BRD-K86797399_pracinostat_A549_24_h_0.04_um

Organism: Homo sapiens
Source: Harmonizome dataset LINCS L1000 CMAP Signatures of Differentially Expressed Genes for Small Molecules
Set type: small molecule perturbation
Association: gene-small molecule associations by differential expression of gene following small molecule perturbation
Measurement: gene expression by L1000 assay

Increased expression (32):
- 1060P11.3
- AHNAK2 (AHNAK nucleoprotein 2)
- AQP3 (aquaporin 3 (Gill blood group))
- CDKN1C (cyclin dependent kinase inhibitor 1C)
- CPS1 (carbamoyl-phosphate synthase 1)
- CYP1B1 (cytochrome P450 family 1 subfamily B member 1)
- EFNA1 (ephrin A1)
- FEZ2 (fasciculation and elongation protein zeta 2)
- FOXO4 (forkhead box O4)
- GPRC5A (G protein-coupled receptor class C group 5 member A)
- IFI6 (interferon alpha inducible protein 6)
- IGF2R (insulin like growth factor 2 receptor)
- IGFBP5 (insulin like growth factor binding protein 5)
- L1CAM (L1 cell adhesion molecule)
- LAPTM4B (lysosomal protein transmembrane 4 beta)
- LGALS1 (galectin 1)
- LGALS3BP (galectin 3 binding protein)
- MATN2 (matrilin 2)
- MT1X (metallothionein 1X)
- MT2A (metallothionein 2A)
- NEFL (neurofilament light chain)
- PCK1 (phosphoenolpyruvate carboxykinase 1)
- PCSK1 (proprotein convertase subtilisin/kexin type 1)
- PEG10 (paternally expressed 10)
- PEG3 (paternally expressed 3)
- PLA2G2A (phospholipase A2 group IIA)
- SGCE (sarcoglycan epsilon)
- SRD5A1 (steroid 5 alpha-reductase 1)
- TFPI (tissue factor pathway inhibitor)
- THBS1 (thrombospondin 1)
- TNNT1 (troponin T1, slow skeletal type)
- UBE2L6 (ubiquitin conjugating enzyme E2 L6)

Decreased expression (22):
- GREM1 (gremlin 1, DAN family BMP antagonist)
- S100A9 (S100 calcium binding protein A9)
- PRAME (PRAME nuclear receptor transcriptional regulator)
- HPGD (15-hydroxyprostaglandin dehydrogenase)
- AEBP1 (AE binding protein 1)
- LYN (LYN proto-oncogene, Src family tyrosine kinase)
- HOXA5 (homeobox A5)
- SPRR1A (small proline rich protein 1A)
- KRT5 (keratin 5)
- RGCC (regulator of cell cycle)
- RSL1D1 (ribosomal L1 domain containing 1)
- CXCL9 (C-X-C motif chemokine ligand 9)
- ODC1 (ornithine decarboxylase 1)
- S100A7 (S100 calcium binding protein A7)
- TWIST1 (twist family bHLH transcription factor 1)
- RCC1 (regulator of chromosome condensation 1)
- PHF11 (PHD finger protein 11)
- LTF (lactotransferrin)
- PTPRZ1 (protein tyrosine phosphatase receptor type Z1)
- HLA-DQA1 (major histocompatibility complex, class II, DQ alpha 1)
- SPRR3 (small proline rich protein 3)
- SERPINB3 (serpin family B member 3)
